Clofibrate-500 mg/kg in Corn Oil-Rat-Liver-0.25d
Rattus norvegicus, Enrichr library DrugMatrix

Set type: genes differentially expressed in rat or human cells and tissues after a compound
Resource: https://ntp.niehs.nih.gov/drugmatrix/

Up-regulated or higher (270):
Abcb11 Abcd3 Acaa1b Acaa2 Acadl Acadm Acadvl Acat1 Acbd6 Acox1 Acsl1 Acsl4 Adamtsl4 Adh1c Adra2b Adtrp Agxt2 Aig1 Akap4 Akr1c14 Alas1 Aldh3a2 Alpk3 Apcs Arhgef7
Asic3 Asxl1 Tat Atp1b1 Atp5f1c Atp5mc3 Atp6v1h Avpr1a B3gnt7 Baat Banf1 Btf3 Btg2 C17h6orf62-ps1 C1qc Capn15 Ccdc86 Ccl6 Ccng1 Cd302 Cd74 Cdkn1a Cept1 CES5 Chkb
Ciapin1 Cisd1 Clpx Cmbl Cox7b Cpt1a Cpt2 Crat Creg1 Crot Cstb Ctsl Cyb5a Cyp1a2 Cyp2c6 Cyp2e1 Dapk1 Ddx24 Decr1 Uox Dram2 Dusp2 Eci3 Eef1b2 Ehhadh
Eif2s1 Eif2s2 Eif4a1 Enc1 Ephx2 Faap24 Fabp1 Fabp7 Fahd2a Fcna Fh Fmo5 Foxa3 Fth1 G0s2 G6pc1 Gadd45a Gc Ghdc Gk Glod5 Gpcpd1 Grpel1 Gsta3 Gtf2b
Hacd2 Hacl1 Hadh Hadhb Hbs1l Hectd1 Herpud1 Hmga2 Hmgn1 Hp Hsd17b10 Hspa8 Hspb3 Hspe1 Ibsp Icam1 Ifrd1 Immt Insig2 Isca2 Katnbl1 Kcna2 Klf15 Klf9 Kti12
Kynu Ldha LOC120102456 LOC679725 Ltap1 Map2k5 Marchf6 Mat1a Mcrip2 Mdfic Mfsd2a Mgat3 Mgst1 Mlycd Mobp Mrnip Mrpl15 Mrpl17 Mrps5 Mtarc1 Mterf4 Ncl-ps1 Ndufa3 Ndufa5 Ndufb5
Ndufb7 Ndufb8 Ndufv2 Npm1 Nptxr Npy1r Nr1i2 Nudt4 Nudt7 Odc1 Optn Pah Papss1 Pbld1 Pdk4 Peli1 Perp Pex11a Pex19 Pfkfb1 Pgap6 Pgrmc2 Pkd2 Plaat3 Plbd1
Pld2 Plekhb1 Pnpla2 Pnrc1 Polg2 Pon1 Ppa1 Ppcs Psma2 Psma4 Psma5 Psma6 Psmb3 Psmb7 Psmc1 Psmc2 Psmc5 Psmd6 Ptpa Pttg1ip Pum3 Pxmp2 Pxmp4 Rai14 Rapgef4
Rbbp7 Rbis Rbm25l1 Rbm8a Retsat RGD1564906 Rnf139 Rnps1 Rpl10a Rpl32 Rpl39 Rps17 Rps20 Rps6 Rrp7a Sar1b Scn4a Selenoi Selenop Serpina10 Serpina3c Serpini2 Shmt2 Slc16a1 Slc22a5
Slc22a7 Slc25a20 Slc25a25 Slc25a33 Slc34a2 Slc38a2 Slc4a4 Sod1 Sorbs1 Spon2 Sqor Srd5a1 St3gal6 Sub1 Sult1e1 Tfam Timm10 Timm8a1 Tln2 Tmem11 Tmem14c Tnfrsf11b Tp53i13 Tprg1l Tpt1
Trnt1 Tsku Txn1 Txnip Ube2b Ube2v2 Ung Uqcrh Urah Vnn1 Vps33b Vps51 Vwf Wdr12 Xpo1 Xylb Zfand6 Zfp354a Zfp36 Zfp36l1

Down-regulated or lower (330):
Tspan12, Acox2, RGD1565157, Jade1, Canx, Nipsnap3a, Cxxc5, Rpl23, Eif5, Hhex, Selenbp1, Ftcd, Chdh, Ctsc, Wbp1l, Hao2, Fads2, Ehd1, Upb1, Hrg, Akr1a1, Ctdsp1, Ugdh, Uso1, Mrpl28,
Mtpn, Larp4b, Ak3, Dgat2, Gmppa, Cldn3, Klkb1, Acta2, Calm2, Cyp4f6, Htra1, Agt, Echs1, Ang, Ebp, Tmed9, Abhd14b, Alad, Csrp1, Ctsh, Mgat4b, Kdelr2, Tsc22d1, Id2, Cela1,
Gys2, Tcea3, Mrps35, Tagln2, Csad, Serping1, Slc25a10, Tmed2, Pts, Stt3b, Oaf, Diaph1, Nr3c1, Pdia5, Rarres2, Thnsl2, Nit1, Arap1, Cpb2, Phb2, Sigmar1, Kdelr1, Nt5e, Dnase1l3, C1s,
Vegfa, LOC100125365, Rpl12, Mst1, Ddc, Pabir1, Hoga1, Prdx1, Mrpl16, Pccb, Lamp2, Ugp2, Pacsin3, Ece1, Ndufs7, Psme1, Bri3, Cp, Pyroxd2, Comt, Mdh2, Gclm, Lamp1, C4bpa, Pgrmc1,
Amfr, Cfi, Mogs, Ankrd46, Sc5d, C4bpb, Atp5mc2, Rnf128, Sdhb, Fetub, Tmem50a, P4hb, LOC302085, Clta, Nlgn2, Proc, Smco4, Tars1, Rnase4, Clp1, Adora3, Pnp, Slc22a1, Slc10a1, Ca3,
Slc37a4, F5, Cebpa, Vkorc1, Tspan31, Glul, Scp2, Fads1, Atp5mc1, Abcb6, Polr2i, Nrep, Stac3, Btbd2, Mvk, Nsdhl, Fmo1, Pmvk, Nherf1, Nme2, Comtd1, Vmp1, Itih4, Bkgd, Acly,
Rnf19a, Qprt, Ptgr1, Slc19a2, Apoo, Plbd2, Orm1, Slc25a3, Sec11a, Cdc50a, Vps25, Fn3k, C3, Myh9, Ppp2r1b, Cpq, Aadat, Stat2, Gstm1, Lias, Tmem176a, Cyp3a18, Lgals8, Khk, Hmgcs1,
Lamtor2, Haao, Apoa2, Ivns1abp, Prodh2, Coq10a, Usp3, Slc2a2, A2m, Nipsnap1, Adh4, Tmbim6, Slco1a1, Abcc6, Plg, Ugt2b15, Apoa1, Wfdc2, Sdcbp, Npc2, Gnmt, Sparc, Hand1, Ak2, Gjb1,
Mtarc2, Cope, Arf5, Idi1, Smpd1, Carhsp1, Sult1a1, Mpst, C1qbp, Arf4, Gstt3, Pdia3, Pgk1, Cdc42, Tmem97, Ssr2, Serpind1, Cnn3, Cd63, Tubb4b, Lhpp, Slc22a18, Amacr, Gars1, Ldhal1,
Pemt, Gck, Auh, Vtn, Nr1h3, Cyp8b1, Rida, Mvd, Fdft1, Pc, Tram1, Akr1d1, Cth, Ephx1, Hsd17b2, Cxcl12, Serpina3n, Gamt, Rdh16, Cdh1, Ssna1, Mif, Serp1, Rpl6, Timm21,
Abat, Pecr, Manf, Apoe, Gucy1b2, Sec22b, Acp2, Shfl, Spcs3, Msmo1, Fgb, Tacr1, Lcat, Pdia4, Spp2, Cyp2f4, Atp6v0b, Ppp1r3c, Hspa5, Dhtkd1, Dhrs1, Mxd4, Pigr, Smim14, C2,
Tst, Laptm4b, Gbe1, Copz1, Mpc1, Popdc2, Hmgcr, Dio1, Otc, Cyp2c11, Itih3, Calm3, Stag1, Fzd5, Asgr2, Pgcka1, Ninj1, Tmem248, Urod, S100a16, Ebpl, Fasn, Cideb, Arhgef19, Rmnd5a,
Ubl3, Atp5f1d, Bsg, Cyp7a1, Slc38a3, Prph, Enpp2, Cox5a, Mbl1, Derl1, Maob, Nit2, Apoa5, Son, Col18a1, Osgin1, Alb, Akr7a3, Nme3, F10, Dnpep, Fah, Cycs, Slc27a2, Echdc2,
Rps8, Plin3, Nfib, Serpina3m, Hpn
